# Fenofibrate

Organism: Homo sapiens
Source: Enrichr library LINCS L1000 Chem Pert Consensus Sigs
Set type: genes differentially expressed after treatment with a drug or compound
Resource: https://maayanlab.cloud/sigcom-lincs/#/Download

Up-regulated or higher (242):
A2M, ABCB1, ABCF1, ABCG1, ACP5, ACSM3, ADGRF5, ADGRG6, ADH1A, AFM, AGXT, ALDH1A1, ALDH1A2, ALDH8A1, ALK, AMACR, AMBP, AMD1, ANGPT2, ANGPTL3, AOX1, APCS, APOA2, APOC1, APOF,
AQP3, ARG1, ARL6IP5, ASGR1, ASPN, ATF5, ATP5MC2, ATP5MG, AZGP1, BANP, BCHE, BMI1, C2CD5, C4BPB, C5, CADPS2, CALML5, CCDC86, CD320, CD63, CD9, CDS1, CFHR2, CLEC2B, CLGN,
CLIC4, CNBP, COIL, COX17, CPB2, CRISP3, CRP, CTSC, CXADR, CXCL1, CXCL12, CXCL14, CXCL6, CYP2C8, CYP39A1, DCTD, DEGS1, DICER1, DIO1, EFNA1, EMP3, ENPP4, EPB41L4B, EPCAM, ESR1,
ETS2, EXT1, F12, F2RL1, FABP1, FBP1, FBXO11, FBXO28, FGB, FGF13, FGG, FKBP11, FMO3, FMO5, FRZB, GAL, GALNT7, GC, GLS2, GNPTAB, GPM6B, GREM1, GUCY1A1, HACD3, HERC6,
HHEX, HOMER2, HPX, HSD17B6, HTATIP2, ICA1, IDH2, IFIH1, IGF2BP3, IGFBP1, ISCU, ITIH3, JCHAIN, KCNN2, KCNS3, KIF5B, KLHL23, LGR5, LRPPRC, LY75, MAOA, MAP7, MCFD2, METTL8, MMP12,
MMP7, MPHOSPH9, MREG, MT1E, MT1F, MXI1, NAE1, NAP1L2, NAV2, NDUFA1, NDUFB4, NETO2, NFATC3, NFE2L3, NGRN, NTAN1, NVL, OGFOD3, ORM1, PAH, PAN2, PBX3, PCP4, PCSK1, PDLIM3,
PDZRN3, PHF1, PHKA1, PLIN2, PLN, PLSCR4, POLG2, POLR2I, POLR3B, PON1, PON3, PPL, PRC1, PROM1, PRP4K, PRPS1, PRUNE2, PSMD6, PWP1, PYCARD, QPRT, RAPGEF5, RELN, RFC5, RFNG,
RFTN1, ROCK2, RPL10, RUFY3, SAA4, SAMSN1, SCGB2A2, SDC2, SEMA4C, SERPINA7, SERPIND1, SERPINF2, SERPING1, SF3B5, SGK1, SH3BGRL, SHLD2, SLC27A3, SLC29A1, SLC39A8, SLC61A1, SLCO1B1, SLCO1B3, SLCO4A1, SLPI,
SMPDL3A, SOCS1, SORBS2, SORD, SP3, ST6GAL1, STK26, STK39, SVIL, TACSTD2, TBC1D30, TCIM, TENT5C, TGM2, THAP11, TMEM158, TMEM176B, TMEM45A, TMPRSS2, TNFRSF21, TNFSF10, TRAF5, TRAPPC3, TXNDC9, UBQLN2,
UGT2B4, UTP14A, VNN1, VPS28, WASHC4, WEE1, ZBED5, ZDHHC4, ZNF107, ZNF12, ZNF146, ZNF184, ZNF302, ZNF32, ZNF43, ZNF652, ZNF84

Down-regulated or lower (248):
ABCA8, ABCC3, ACKR1, ACTB, ADA2, ADAMTS1, AHCYL1, AKR1C1, AKR1C2, AKR1C3, ALDH1A3, ALDH3A1, ALOX5AP, ALPP, ANXA1, AP2B1, APOD, AREG, ARTN, ASAP3, ASNS, ASPA, ASPH, ATMIN, B4GALT1,
B9D1, BCAM, BLVRB, BSG, BST1, BST2, C7, CA2, CAP2, CDK2AP2, CDKN3, CFD, CHGB, CHMP4A, CHP1, CIDEC, CNN3, CNOT4, COL5A1, COL5A2, COMP, COPG1, COTL1, CREB3L1, CRISPLD2,
CSF1R, CSTA, CTSZ, CX3CR1, CYB5B, CYBB, CYP17A1, CYP1B1, DAB2, DACT1, DCBLD2, DDIT4, DDR2, DEFB1, DEPP1, DGKA, DHRS2, DKK1, DNAJC6, DVL3, DZIP1, E2F2, EGR3, EHD2, EIF1AY,
EIF2S3, EIF4G1, EIF5A, ENC1, EPAS1, ETV5, EXOC5, F13A1, F3, FAM107A, FBLN1, FCMR, FEZ1, FOSB, FOXO1, FUT8, G0S2, G3BP1, GAA, GAS7, GCLM, GJA1, GLG1, GNA11, GRN,
GSN, GSR, GSTM3, GSTP1, HEG1, HMOX1, HNRNPL, HOXB2, IDH3A, IKZF1, IL1A, IL1B, IL7R, IRF8, ITSN1, JPT1, KCTD12, KDM5D, KIAA0753, KLF2, KLF5, KLF9, KLK10, KLK11, KLK8,
KRT14, KRT17, KRT81, LDHB, LGALS3BP, LHFPL6, LIF, LMO4, LPL, LSM1, LYPD1, LYPLA1, MALL, MAN2B1, MAP1LC3B, MAP4K4, MAST3, MKNK1, MME, MNAT1, MUC16, MUC5B, MYBL2, MYRF, NACC2,
NBPF10, NDNF, NIT1, NLRP2, NOTCH1, NOTCH3, NQO1, NR3C1, NUTF2, PABPC3, PADI3, PCDH9, PCNA, PDGFRB, PEA15, PFN2, PGD, PHLDA3, PLD3, PLIN1, PLLP, PMP22, POLD4, PPIF, PRNP,
PSAT1, PTGDS, PTGIS, PTGS2, PTN, PTX3, RAB11FIP1, RABGAP1L, RAP2A, RASSF2, RELB, RGL1, RNASET2, RPS4Y1, RUNX1, S100A6, SAMHD1, SCRG1, SDC4, SELL, SEMA3C, SERPINB2, SERPINE2, SERPINH1, SGPL1,
SIPA1L1, SLC14A1, SLC16A4, SLC2A5, SLC39A9, SLC7A1, SLC7A11, SLC7A5, SLC7A7, SNX7, SOX9, SPON1, SPTBN1, SRC, SRPX, SRPX2, STAT4, STC2, STK24, STT3A, STXBP6, SVEP1, TAL1, TCEA1, TCN1,
TCTA, TENT4A, TGFBR2, THBS1, THBS2, TIMM9, TLE4, TLR4, TMEM100, TMEM259, TNFAIP2, TPBG, TRIM22, TSC22D3, TXNIP, UBE2H, UBE2M, VCAN, VDR, WWTR1, ZBTB38, ZCCHC24, ZEB2
